Gene set: NFE2L2 KO MOUSE GSE35124 CREEDSID GENE 2151
Species: Mus musculus
Database: Enrichr library TF Perturbations Followed by Expression
Study: GSE35124
Set type: genes differentially expressed after knockdown, knockout, mutation or overexpression of the named gene
Resource: http://www.ncbi.nlm.nih.gov/geo/

Up-regulated or higher (258):
Abcb11, Acaa2, Acadvl, Aco2, Acot13, ADH1A, Adss1, Afm, Agmat, Agt, Agxt, Ahcy, Ahsg, Alb, Aldh1l1, Aldh2, Aldoa, Aldob, Ambp, Ang, Angptl3, Apoc2, Apof, Apoh, Aqp1,
Por, Asgr1, Asgr2, Aspg, Ass1, Tat, Atp5f1a, Atp5f1b, Atp5f1c, Atp5f1d, Atp5mc1, Atp5mc2, Atp5pb, Atp5pd, Atp5pf, Atp5po, B2m, Bckdha, Bdh1, Bphl, Cd5l, Cdo1, Cfb, Chchd10, Chchd2,
Cisd1, Clta, Clu, Cmtm8, Cnppd1, Col18a1, Cox17, Cox4i1, Cox5a, Cox5b, Cox6a1, Cox7a1, Cox8a, Ctsb, Ctsl, Cxcl12, Cyc1, Cyp2e1, Dbp, Ddit4, Ddt, Dgat2, Dhrs7, Gpt, Ech1,
Echdc3, Echs1, Eci2, Eef1a1, Elovl5, Errfi1, Etfa, Etfb, F10, F2, F7, Fads2, Fah, Fasn, Fbp1, Fga, Fgg, Fmo3, Fmo5, Ftcd, Fth1, Gabarapl1, Gadd45g, Galk1, Gamt,
Gcat, Rgs16, Galt, Glrx5, Gls2, Gnmt, Gpx1, Grn, Gstt2, Gys2, H1f10, H2az2, Hal, Hamp, Hebp1, Herpud1, Hgfac, Hp, Hpd, Hpn, Hpx, Hs6st1, Hsd17b6, Hspd1, Hyi,
Idh3b, Ifitm3, Igfbp1, Igfbp2, Il5, Inmt, Itih3, Itih4, Itm2b, Bri3, Jkamp, Jund, Khk, Khsrp, Klf2, Kng1, Kyat3, Lars2, Lsr, Macrod1, Maob, Gckr, MARC2, Mat1a, Mbl2,
Mfsd2a, Mif, Mknk2, Morf4l1, Mrpl12, Mrpl45, Mrpl51, Mst1, MT2A, Psap, Nadk, Ndrg2, Ndufa5, Ndufa7, Ndufa9, Ndufb10, Ndufb11, Ndufb4, Ndufb6, Ndufb7, Ndufb8, Ndufb9, Ndufc2, Ndufs7, Nfkbia,
Hrg, Nrn1, Nudt19, Pabpc1, Pah, Paox, Pck1, Pcyt2, Pecr, Pemt, Pgm2, Phb2, Pigq, Plpp3, Polr2k, Ppp1r3g, Proc, Prodh, Prodh2, Prxl2a, Prxl2b, Psmb10, Psmb4, Psmb8, Psme1,
Ptms, Pxmp2, Qdpr, Rarres2, Rdh5, Rnase4, Rpl7a, Rpl8, Rpl9, Rps2, Rsrp1, Saa1, Saa2, Sardh, Sds, Sc5d, Scap, Sdhb, Sdhc, Serpina6, Serpinc1, Serpinf2, Serping1, Sirt3, Slc10a1,
Slc25a5, Slc27a5, Slc38a3, Sod2, Sqor, Srebf1, St3gal5, Suclg1, Sult1a1, Sult1c2, SULT1D1P, Tfam, Tm4sf4, Tmbim6, Tmem50a, Tmem53, Tmsb4x, Ubb, Ubc, Uba52, Uox, Upp2, Uqcr10, Uqcr11, Uqcrc1,
Uqcrfs1, Uqcrh, Uroc1, Vdac1, Vkorc1, Vtn, Zfpm1, Zkscan17

Down-regulated or lower (241):
Apob, Rack1, Rpl13a, Alas2, Ugt3a2, Crip2, Mcm10, Angptl4, Aldh1a1, Romo1, Prdx1, Etnppl, Rgn, Uqcrq, Baat, Rpl36al, Rpl36a, Selenok, Ugt3a1, Idi1, Hint1, Acadm, Uqcrb, Msmo1, Rida, Dcaf11,
Rpl39, Comt, Rps17, Gcdh, Plg, Sec61g, Calm2, Gpx4, Azgp1, F11, Lect2, Selenop, Erp29, Apoe, Apoa4, Pigt, Pon1, Sem1, Atp6v1f, Pygl, Hsd17b2, Ttc39c, G0s2, Mrpl20, Timm8b,
Rps20, Dhcr24, C8g, Nnmt, Cox7a2, Rpl15, Apoa5, Pomp, Cox14, Lamp2, Nudt7, Nme2, Hsd17b4, Rpl37a, Cmbl, Ptprz1, Rps27l, Acox1, Apoc1, Tdo2, Sord, Ugdh, Acsm1, Coxfa4, Nmi,
Hsp90b1, Hao1, Pnpla7, Ttpa, Csad, Abcg5, Atf5, Rbp4, Sqstm1, Snap47, Rplp1, Psmb5, Ssr4, Dnajb11, C3, Cp, Rpn1, Fetub, Hsd3b7, Upb1, Cpb2, Oat, Slc25a19, Acsl1, Aox1,
Dbi, Mtarc1, Apoc3, Glo1, Rpl27, Gpd1, Creg1, Gstm2, Fam25a, Krtap4-6, Ephx1, Marco, Cycs, Rps8, Clec2d, Aqp8, Alas1, Msrb1, Enho, Dio1, Bhmt, Psen2, Slc22a1, Rps27, Gstm3,
Grhpr, Crot, C8a, Nsmf, Aurkaip1, Tspan31, Prdx4, Krt8, Hnf1a, Fgb, Sec61b, Mgst1, Rps14, Atp5f1e, Sqle, Ldha, Serpinf1, Apoa1, Fabp1, Apoc4, Tnfaip8l1, Gsta1, Rpl22l1, Suox, Akr1a1,
Cfi, Gstm1, Adh4, Fpgs, Myl6, Slc4a9, Tmem37, Abcd3, Tmem208, Rps7, Abcg2, Cpt2, Slc35b1, Ndufb2, Hspa5, Ppib, Rpl38, Gstk1, Cib1, Thyn1, Orm1, Plin2, Stard10, P4hb, Slc39a4,
Acbd4, Rpl12, Rplp0, S100a10, Creld2, Krt18, Leap2, Orm2, Ifi27, Tmem205, Gale, Abcc3, Mrpl33, Rpl23a, Acox2, Rpl11, Saa4, C4bp, Scp2, mt-Co2, Rpl26, Gchfr, Pgrmc1, H2ac20, Srp9,
Acat1, Cfh, Iscu, Psmb6, Cnih1, Lonp2, Polr2l, Tuba1c, Gstp1, Hsp90aa1, Gps1, Rps27a, Sdr42e1, Derl2, Gsta3, Amy1, Hacd3, Anapc13, Rpl34, Atp5mk, Mrps28, Fabp2, Glyat, Osgin1, Echdc2,
Rpl5, Sec14l4, Egfr, Rpl30, Naa38, Hmbs, C8b, Wbp1, Gcgr, Ctsh, Rpl41, G6pc1, Rpl22, Hmgcs1, Adipor2
